CPC006 OV7 6H-tw 37-10.0
Homo sapiens, Enrichr library LINCS L1000 Chem Pert

Set type: genes differentially expressed after treatment with a drug or compound
Resource: https://clue.io/

Up-regulated or higher (97):
AAK1, ABCA4, ACVR1, ADH5, AGXT, AKR1C2, AP3D1, AP3S2, APC, APC2, APEX1, ARHGAP11A, ASAP3, ATAD2, ATN1, ATP6V1E1, ATP9B, BIRC2, BLVRA, BRAP, CASP1, CCDC144A, CD300A, CD3E, CD7,
CDC14B, CDC42EP1, CDT1, CEP290, CIB2, CLEC16A, CNOT6, COLGALT2, CXCL5, DBF4, DDX31, DHRS12, DNMT3L, DNTTIP2, DPT, EAF2, EDDM3B, EIF3M, EIF4B, ENPP1, ERAL1, FAM135A, FLJ42627, FPGS, GADD45B,
GHR, GPATCH1, GRN, GTF2H3, H2BC8, HAVCR1, IFT122, IGFBP1, IGFBP2, IGHM, IL13RA1, KAT7, KHDRBS3, KIR2DS5, KLHL21, LOXL1, MTF2, NKAPD1, NOSIP, NPM1, ORC1, PAX4, PLCE1, PLS1, PPP1R17,
PRY, PSMB8, RALGDS, RETREG2, RHOV, SDHB, SIRT3, SLC2A6, SLC5A6, SLC75A1, STIMATE, STX1A, TANK, TCP11L1, TIPARP, TLCD3A, TXNRD1, UGT8, WEE1, WNT6, XK, ZC3H7B

Down-regulated or lower (58):
- LAMB4 (laminin subunit beta 4)
- NUDT21 (nudix hydrolase 21)
- ZYX (zyxin)
- QTGAL (queuosine-tRNA galactosyltransferase)
- KAZALD1 (Kazal type serine peptidase inhibitor domain 1)
- AMDHD2 (amidohydrolase domain containing 2)
- CPOX (coproporphyrinogen oxidase)
- KRT5 (keratin 5)
- HNF4A (hepatocyte nuclear factor 4 alpha)
- NUDT7 (nudix hydrolase 7)
- ASIC2 (acid sensing ion channel subunit 2)
- ITIH4 (inter-alpha-trypsin inhibitor heavy chain 4)
- NUP210 (nucleoporin 210)
- KAT8 (lysine acetyltransferase 8)
- CCDC40 (coiled-coil domain 40 molecular ruler complex subunit)
- RRP1B (ribosomal RNA processing 1B)
- ASB8 (ankyrin repeat and SOCS box containing 8)
- TMT1A (thiol methyltransferase 1A)
- ZNF821 (zinc finger protein 821)
- P2RY14 (purinergic receptor P2Y14)
- IGF2BP2 (insulin like growth factor 2 mRNA binding protein 2)
- CTSE (cathepsin E)
- HESX1 (HESX homeobox 1)
- CYP1A2 (cytochrome P450 family 1 subfamily A member 2)
- RAB27A (RAB27A, member RAS oncogene family)
- IPPK (inositol-pentakisphosphate 2-kinase)
- RAB11FIP2 (RAB11 family interacting protein 2)
- KLHL27 (kelch like family member 27)
- PGRMC1 (progesterone receptor membrane component 1)
- RB1 (RB transcriptional corepressor 1)
- ZZEF1 (zinc finger ZZ-type and EF-hand domain containing 1)
- ZSCAN16 (zinc finger and SCAN domain containing 16)
- KIAA0319L (KIAA0319 like)
- ATXN2L (ataxin 2 like)
- CCL8 (C-C motif chemokine ligand 8)
- XBP1 (X-box binding protein 1)
- APOOL (apolipoprotein O like)
- ZSCAN12 (zinc finger and SCAN domain containing 12)
- ZNF862 (zinc finger protein 862)
- SCP2 (sterol carrier protein 2)
- AOX1 (aldehyde oxidase 1)
- RIPOR1 (RHO family interacting cell polarization regulator 1)
- LAGE3 (L antigen family member 3)
- MTCL1 (microtubule crosslinking factor 1)
- PLA2G2E (phospholipase A2 group IIE)
- UBR7 (ubiquitin protein ligase E3 component n-recognin 7)
- TNFRSF4 (TNF receptor superfamily member 4)
- FZD7 (frizzled class receptor 7)
- ECPAS (Ecm29 proteasome adaptor and scaffold)
- DYRK2 (dual specificity tyrosine phosphorylation regulated kinase 2)
- PTPN21 (protein tyrosine phosphatase non-receptor type 21)
- ANAPC5 (anaphase promoting complex subunit 5)
- FMO2 (flavin containing dimethylaniline monoxygenase 2)
- DRD1 (dopamine receptor D1)
- GHRHR (growth hormone releasing hormone receptor)
- AKTIP (AKT interacting protein)
- IQSEC3 (IQ motif and Sec7 domain ArfGEF 3)
- AGRN (agrin)
